Organism: Homo sapiens
Source: Harmonizome dataset NIBR DRUG-seq U2OS MoA Box Gene Expression Profiles
Set type: drug perturbation
Association: gene-drug perturbation associations by differential expression of gene following drug perturbation
Measurement: gene expression by RNA-seq

Increased expression (1):
- MYL6 (myosin light chain 6)

Decreased expression (1):
RPS28

Gene set: CB-62-TB77_0.1uM
Dose=0.1uM, Methyl mycophenolate, Inosine 5'-Monophosphate Dehydrogenase Type I (IMPDH I) Inhibitors;Inosine 5'-Monophosphate Dehydrogenase Type II (IMPDH II) Inhibitors targeting IMPDH1, IMPDH2 (Novartis, 6478685)
Link: https://pubchem.ncbi.nlm.nih.gov/compound/6478685
